Organism: Homo sapiens
Source: Harmonizome dataset LINCS L1000 CMAP Signatures of Differentially Expressed Genes for Small Molecules
Set type: small molecule perturbation
Association: gene-small molecule associations by differential expression of gene following small molecule perturbation
Measurement: gene expression by L1000 assay

Increased expression (82):
- ALDH1A2 (aldehyde dehydrogenase 1 family member A2)
- HOXB2 (homeobox B2)
- CHI3L1 (chitinase 3 like 1)
- CHST1 (carbohydrate sulfotransferase 1)
- CAST (calpastatin)
- CITED2 (Cbp/p300 interacting transactivator with ED-rich tail 2)
- CDC42BPA (CDC42 binding protein kinase alpha)
- RBP1 (retinol binding protein 1)
- FRZB (frizzled related protein)
- KRT23 (keratin 23)
- TRIM2 (tripartite motif containing 2)
- MEIS1 (Meis homeobox 1)
- ORM1 (orosomucoid 1)
- LTF (lactotransferrin)
- TRIB2 (tribbles pseudokinase 2)
- DUSP6 (dual specificity phosphatase 6)
- MEIS2 (Meis homeobox 2)
- S100A9 (S100 calcium binding protein A9)
- MMP9 (matrix metallopeptidase 9)
- 1060P11.3
- TYMP (thymidine phosphorylase)
- PBX3 (PBX homeobox 3)
- KLHDC10 (kelch domain containing 10)
- MMP12 (matrix metallopeptidase 12)
- SCGB2A1 (secretoglobin family 2A member 1)
- PON3 (paraoxonase 3)
- RGCC (regulator of cell cycle)
- SERPINA1 (serpin family A member 1)
- HSPA2 (heat shock protein family A (Hsp70) member 2)
- DHRS9 (dehydrogenase/reductase 9)
- PTPRO (protein tyrosine phosphatase receptor type O)
- PTGS1 (prostaglandin-endoperoxide synthase 1)
- TUBB2A (tubulin beta 2A class IIa)
- IER5 (immediate early response 5)
- SAT1 (spermidine/spermine N1-acetyltransferase 1)
- INSR (insulin receptor)
- QPRT (quinolinate phosphoribosyltransferase)
- CKAP4 (cytoskeleton associated protein 4)
- DHRS3 (dehydrogenase/reductase 3)
- TMEM158 (transmembrane protein 158)
- RGS5 (regulator of G protein signaling 5)
- RCBTB2 (RCC1 and BTB domain containing protein 2)
- PYCARD (PYD and CARD domain containing)
- ST6GAL1 (ST6 beta-galactoside alpha-2,6-sialyltransferase 1)
- ZNF91 (zinc finger protein 91)
- SRRM2 (serine/arginine repetitive matrix 2)
- NPTX2 (neuronal pentraxin 2)
- VEGFA (vascular endothelial growth factor A)
- GPR37 (G protein-coupled receptor 37)
- CD44 (CD44 molecule (IN blood group))
- S100A8 (S100 calcium binding protein A8)
- GPC3 (glypican 3)
- PDIA3 (protein disulfide isomerase family A member 3)
- ALB (albumin)
- RNASE1 (ribonuclease A family member 1, pancreatic)
- FGL2 (fibrinogen like 2)
- DLK1 (delta like non-canonical Notch ligand 1)
- TF (transferrin)
- BLNK (B cell linker)
- RTN2 (reticulon 2)
- SCGB1D2 (secretoglobin family 1D member 2)
- ADM (adrenomedullin)
- PELI1 (pellino E3 ubiquitin protein ligase 1)
- HP (haptoglobin)
- ZFP36L1 (ZFP36 like 1 zinc finger CCCH-type)
- AZGP1 (alpha-2-glycoprotein 1, zinc-binding)
- TNFSF10 (TNF superfamily member 10)
- MX1 (MX dynamin like GTPase 1)
- H2BC8 (H2B clustered histone 8)
- LPAR6 (lysophosphatidic acid receptor 6)
- HEBP2 (heme binding protein 2)
- NFE2 (nuclear factor, erythroid 2)
- RPS4Y1 (ribosomal protein S4 Y-linked 1)
- SCGB2A2 (secretoglobin family 2A member 2)
- TCF7L2 (transcription factor 7 like 2)
- CPE (carboxypeptidase E)
- CRABP1 (cellular retinoic acid binding protein 1)
- PLK2 (polo like kinase 2)
- CRISP3 (cysteine rich secretory protein 3)
- BGN (biglycan)
- WASHC4 (WASH complex subunit 4)
- NIBAN1 (niban apoptosis regulator 1)

Decreased expression (90):
- ADAMTS1 (ADAM metallopeptidase with thrombospondin type 1 motif 1)
- ADCY1 (adenylate cyclase 1)
- ADIRF (adipogenesis regulatory factor)
- AGR2 (anterior gradient 2, protein disulphide isomerase family member)
- AKAP11 (A-kinase anchoring protein 11)
- AKR1B1 (aldo-keto reductase family 1 member B)
- APOD (apolipoprotein D)
- APPBP2 (amyloid beta precursor protein binding protein 2)
- AREG (amphiregulin)
- ATF1 (activating transcription factor 1)
- ATMIN (ATM interactor)
- AVL9 (AVL9 cell migration associated)
- BASP1 (brain abundant membrane attached signal protein 1)
- BMI1 (BMI1 proto-oncogene, polycomb ring finger)
- CA12 (carbonic anhydrase 12)
- CBX3 (chromobox 3)
- CCL19 (C-C motif chemokine ligand 19)
- CCN3 (cellular communication network factor 3)
- CCNE2 (cyclin E2)
- CDC42 (cell division cycle 42)
- CFD (complement factor D)
- CLU (clusterin)
- COX11 (cytochrome c oxidase copper chaperone COX11)
- CTTN (cortactin)
- CXCL13 (C-X-C motif chemokine ligand 13)
- DLD (dihydrolipoamide dehydrogenase)
- DMAC2L (distal membrane arm assembly component 2 like)
- EFEMP1 (EGF-like fibulin extracellular matrix protein 1)
- EGR3 (early growth response 3)
- ENO1 (enolase 1)
- EPB41L2 (erythrocyte membrane protein band 4.1 like 2)
- ERBB3 (erb-b2 receptor tyrosine kinase 3)
- FERMT1 (FERM domain containing kindlin 1)
- FOLR1 (folate receptor alpha)
- G3BP1 (G3BP stress granule assembly factor 1)
- GGH (gamma-glutamyl hydrolase)
- GHR (growth hormone receptor)
- GMNN (geminin DNA replication inhibitor)
- GPX3 (glutathione peroxidase 3)
- GSTM3 (glutathione S-transferase mu 3)
- HACD2 (3-hydroxyacyl-CoA dehydratase 2)
- HDGFL3 (HDGF like 3)
- ID4 (inhibitor of DNA binding 4)
- IGKC (immunoglobulin kappa constant)
- IGKV1-5 (immunoglobulin kappa variable 1-5)
- INSIG1 (insulin induced gene 1)
- JPT1 (Jupiter microtubule associated homolog 1)
- KCNK1 (potassium two pore domain channel subfamily K member 1)
- KLF5 (KLF transcription factor 5)
- LAPTM4B (lysosomal protein transmembrane 4 beta)
- LSM5 (LSM5 homolog, U6 small nuclear RNA and mRNA degradation associated)
- LYPLA1 (lysophospholipase 1)
- MARCKSL1 (MARCKS like 1)
- MET (MET proto-oncogene, receptor tyrosine kinase)
- MPZL1 (myelin protein zero like 1)
- MRPS30 (mitochondrial ribosomal protein S30)
- NAT1 (N-acetyltransferase 1)
- NRIP1 (nuclear receptor interacting protein 1)
- PFDN4 (prefoldin subunit 4)
- PHB1 (prohibitin 1)
- PIK3R1 (phosphoinositide-3-kinase regulatory subunit 1)
- POLR2K (RNA polymerase II, I and III subunit K)
- PPIF (peptidylprolyl isomerase F)
- PRKCZ (protein kinase C zeta)
- RBM12 (RNA binding motif protein 12)
- REEP5 (receptor accessory protein 5)
- RIDA (reactive intermediate imine deaminase A)
- S100A13 (S100 calcium binding protein A13)
- SACS (sacsin molecular chaperone)
- SF1 (splicing factor 1)
- SIK1 (salt inducible kinase 1)
- SLC16A7 (solute carrier family 16 member 7)
- SLC19A2 (solute carrier family 19 member 2)
- SLC25A46 (solute carrier family 25 member 46)
- SPATA20 (spermatogenesis associated 20)
- SPEN (spen family transcriptional repressor)
- SSR1 (signal sequence receptor subunit 1)
- SUMO2 (small ubiquitin like modifier 2)
- TFPI2 (tissue factor pathway inhibitor 2)
- TMBIM6 (transmembrane BAX inhibitor motif containing 6)
- TMX1 (thioredoxin related transmembrane protein 1)
- TOP2A (DNA topoisomerase II alpha)
- TSPAN13 (tetraspanin 13)
- UBE3C (ubiquitin protein ligase E3C)
- UBL3 (ubiquitin like 3)
- UFM1 (ubiquitin fold modifier 1)
- USP22 (ubiquitin specific peptidase 22)
- XPO7 (exportin 7)
- YWHAZ (tyrosine 3-monooxygenase/tryptophan 5-monooxygenase activation protein zeta)
- ZEB2 (zinc finger E-box binding homeobox 2)

Gene list: BRD-K91442916_CAM-9-026 BRD-K91442916_MCF7_24.0_h_10.0_um
